Organism: Homo sapiens
Source: Harmonizome dataset CMAP Signatures of Differentially Expressed Genes for Small Molecules
Set type: small molecule perturbation
Association: gene-small molecule associations by differential expression of gene following small molecule perturbation
Measurement: gene expression by microarray

Increased expression (97):
- ABCB9 (ATP binding cassette subfamily B member 9)
- ACKR3 (atypical chemokine receptor 3)
- AKR1B10 (aldo-keto reductase family 1 member B10)
- ALPK1 (alpha kinase 1)
- AQP3 (aquaporin 3 (Gill blood group))
- ASAP3 (ArfGAP with SH3 domain, ankyrin repeat and PH domain 3)
- ATP8A2 (ATPase phospholipid transporting 8A2)
- BICD1 (BICD cargo adaptor 1)
- CAPN5 (calpain 5)
- CD52 (CD52 molecule)
- CD82 (CD82 molecule)
- CDC14A (cell division cycle 14A)
- CLDN14 (claudin 14)
- CREB3L1 (cAMP responsive element binding protein 3 like 1)
- CSE1L (chromosome segregation 1 like)
- CYP1A1 (cytochrome P450 family 1 subfamily A member 1)
- CYP1B1 (cytochrome P450 family 1 subfamily B member 1)
- CYP2E1 (cytochrome P450 family 2 subfamily E member 1)
- CYP3A4 (cytochrome P450 family 3 subfamily A member 4)
- DDX31 (DEAD-box helicase 31)
- DENND2D (DENN domain containing 2D)
- DMPK (DM1 protein kinase)
- DNAJA4 (DnaJ heat shock protein family (Hsp40) member A4)
- DOHH (deoxyhypusine hydroxylase)
- EHHADH (enoyl-CoA hydratase and 3-hydroxyacyl CoA dehydrogenase)
- EIF1 (eukaryotic translation initiation factor 1)
- ELF4 (E74 like ETS transcription factor 4)
- FAM13A (family with sequence similarity 13 member A)
- FBXL15 (F-box and leucine rich repeat protein 15)
- FZR1 (fizzy and cell division cycle 20 related 1)
- GPATCH4 (G-patch domain containing 4 (gene/pseudogene))
- H3C11 (H3 clustered histone 11)
- IDI2-AS1 (IDI2 antisense RNA 1)
- IL24 (interleukin 24)
- INPP4A (inositol polyphosphate-4-phosphatase type I A)
- KCTD13 (potassium channel tetramerization domain containing 13)
- KDM4C (lysine demethylase 4C)
- KHK (ketohexokinase)
- KLHL22 (kelch like family member 22)
- KLRG1 (killer cell lectin like receptor G1)
- LIN7B (lin-7 cell polarity scaffold B)
- LOC100294391
- MAST3 (microtubule associated serine/threonine kinase 3)
- MECP2 (methyl-CpG binding protein 2)
- MEF2C (myocyte enhancer factor 2C)
- METTL5 (methyltransferase 5, N6-adenosine)
- MFHAS1 (multifunctional ROCO family signaling regulator 1)
- MFNG (MFNG O-fucosylpeptide 3-beta-N-acetylglucosaminyltransferase)
- MMP14 (matrix metallopeptidase 14)
- N4BP1 (NEDD4 binding protein 1)
- NCAPH2 (non-SMC condensin II complex subunit H2)
- NFKBIB (NFKB inhibitor beta)
- NID2 (nidogen 2)
- NSMF (NMDA receptor synaptonuclear signaling and neuronal migration factor)
- NUP88 (nucleoporin 88)
- OLFML2B (olfactomedin like 2B)
- PCGF3 (polycomb group ring finger 3)
- PDCD6 (programmed cell death 6)
- PEX26 (peroxisomal biogenesis factor 26)
- PEX5 (peroxisomal biogenesis factor 5)
- PGPEP1 (pyroglutamyl-peptidase I)
- PHLDA3 (pleckstrin homology like domain family A member 3)
- PLAC1 (placenta associated 1)
- PPP4R4 (protein phosphatase 4 regulatory subunit 4)
- PRB1 (proline rich protein BstNI subfamily 1)
- PRELID3A (PRELI domain containing 3A)
- PRKAR1B (protein kinase cAMP-dependent type I regulatory subunit beta)
- PRR3 (proline rich 3)
- PTGS2 (prostaglandin-endoperoxide synthase 2)
- REPS1 (RALBP1 associated Eps domain containing 1)
- RNF126P1 (ring finger protein 126 pseudogene 1)
- RNF24 (ring finger protein 24)
- RPS6KA2 (ribosomal protein S6 kinase A2)
- RRAGD (Ras related GTP binding D)
- SAMD4A (sterile alpha motif domain containing 4A)
- SCAPER (S-phase cyclin A associated protein in the ER)
- SCG5 (secretogranin V)
- SGSM2 (small G protein signaling modulator 2)
- SLC29A3 (solute carrier family 29 member 3)
- SLC4A4 (solute carrier family 4 member 4)
- SMIM8 (small integral membrane protein 8)
- SNW1 (SNW domain containing 1)
- TMEM183A (transmembrane protein 183A)
- TNFRSF25 (TNF receptor superfamily member 25)
- TOP3B (DNA topoisomerase III beta)
- TRABD (TraB domain containing)
- TRAPPC14 (trafficking protein particle complex subunit 14)
- TTLL4 (tubulin tyrosine ligase like 4)
- TUBA4B (tubulin alpha 4b)
- UBXN1 (UBX domain protein 1)
- USP27X (ubiquitin specific peptidase 27 X-linked)
- VAMP2 (vesicle associated membrane protein 2)
- VIPR1 (vasoactive intestinal peptide receptor 1)
- ZBTB22 (zinc finger and BTB domain containing 22)
- ZDHHC18 (zDHHC palmitoyltransferase 18)
- ZNF43 (zinc finger protein 43)
- ZNF444 (zinc finger protein 444)

Decreased expression (98):
AAAS ABT1 ALG12 ANG ANKFY1 APH1B BRIP1 C14orf93 C1R CA5BP1 CACNA2D2 CCDC106 CCDC7 CCN2 CCNA1 CDIP1 CEP85 CEP97 CHRNB2 CLEC4E CNGB3 CORO1A CPAP CSRNP3 CWF19L1
DCBLD2 DECR2 DLK2 DNAH7 DSCAM EDIL3 EEIG1 EIF2S3 ELP3 F2R FAM131B FAM50B FAM86C1P FBXW7 FCGR2A FUZ FZD4 FZD8 GBP2 GBX2 GDPD3 GPR157 GPR3 GRB7 GTF2A1
H1-3 H2AC14 H2AC18 HYI IFIT2 IL17RB IL7 IRAK4 KCNS1 KLHL25 LIPG LMAN1 MBTPS2 MCTP1 MFSD6 MICAL1 MILR1 MN1 NOL12 NT5C PDE1C PER3 PLD3 PLEKHB1 PPP2R3B
PRAME RAP1GAP2 RNASE4 RNF122 RNF125 RRAS RUNX1-IT1 SAYSD1 SCD5 SCGB2A2 SGK2 SLC2A11 SYT17 TENT5C TMEM53 TRAIP TUBA3C UEVLD YARS2 YIPF5 ZNF215 ZNF33B ZNF639

Set: 6-bromoindirubin-3'-oxime-7048
